BBS7
Homo sapiens, CM4AI KOLF21J CRISPRi Gene Perturbation Atlas, Harmonizome

Up-regulated genes (190):
RNF112 F2RL3 GPR26 TSPAN32 FBXO15 ERVV-1 ETV2 SCN10A TPPP OOSP1 PCDHA13 STRC TNFRSF11B ITGAL C1RL HAO1 LRRC63 NWD2 PIRT CD22 ADGRL1 IRX4 AOC1 CCR9 PIH1D2
APOA1 FAM240A ADGRE3 SERPINB8 INHA NCOA6 ATG4A COPA TSPAN16 GJB4 RGS22 MLANA FAIM2 MAP6D1 NPAP1 DES NPM2 ADM5 CCDC171 HAPLN2 CCDC83 POLR3K ZNF333 SPINK9 GPX3
KCNJ4 BTN1A1 SDSL OR2A12 EEIG1 ZNF436 SLC5A9 ATPSCKMT C8orf33 SLC10A4 H2AC11 IRAG2 PCDHGB4 GPAT3 GLT6D1 FXYD3 FERMT3 RIBC1 SLC49A3 PARVG TAS1R2 MYPN PIWIL1 PSMB8 MB
OVOL1 PCDHB6 SLC9C2 GPRC5A KHDC1L TPTE HAND1 CHFR GLYATL1B ELAVL4 TEX38 MCOLN2 LPA RASSF10 ZBED6 ZBP1 ARHGAP9 C20orf144 ODF1 ZFR HES4 HEXD DUSP13B MRC1 IL12A
PLGLB1 SP140L CCNB3 AJM1 EVPL SAXO5 IMPG1 OPRL1 PRIM2 EGFL6 PMP22 APOBEC3G GK3 NT5DC4 ALOXE3 RPL31 SEC24D FAM78B CXCL16 BTNL9 RPS25 APOH RNF180 KCNE1 FICD
BLNK SRL CORIN ASB9 FAM221B RSPH9 TPRX1 CRYBB2 HLA-G FOS GJB5 GTSF1 UTS2B FGF8 TAB2 IFIT1B DIO1 FOXN4 RNF113B PAX4 DNAJC5G STARD6 LIPC ASCL5 SLC17A8
BMP3 FFAR2 MYLK2 SIM2 PGBD4 IRX2 STAB1 RDH16 C19orf67 RUFY4 TMC2 OR10A2 TBXT CDKN1A OXCT2 ADRA1B XCL1 CELF6 ZYG11A TAS2R19 HBA1 IRF7 SPAG4 ZNF441 IL21R
SHISA3 TM9SF3 ELF5 H1-6 ORM2 ADAMTS18 JUNB CERS3 INSL3 SPDYE6 LIMS1 CLDN34 GPR179 KLHL1 C6orf58
